Organism: Homo sapiens
Source: Harmonizome dataset LINCS L1000 CMAP Signatures of Differentially Expressed Genes for Small Molecules
Set type: small molecule perturbation
Association: gene-small molecule associations by differential expression of gene following small molecule perturbation
Measurement: gene expression by L1000 assay

Increased expression (31):
STS, GAB2, COX7A1, GLRX, KRT14, IGKV4-1, PLA2G2A, HSPA6, MAN1A1, MAOB, HMOX1, CHI3L1, OPN3, RGCC, CD52, HLA-DQA1, MT1M, SRGN, GLUL, 1060P11.3, HSPA1A, TARP, CLIC4, PTN, HERPUD1,
PIR, CELF2, DCN, ITPR2, ENPP2, TTN

Decreased expression (34):
F3, GLIPR1, DNAJB6, SLC2A1, EPB41L4B, ALCAM, LOC100505650, CD9, PLAU, TMEM47, CLDN3, KRT7, RRS1, OAT, CXCL14, XPNPEP1, ASPH, MXRA7, CCNF, SOX11, TFPI2, SRSF6, IRS1, PROM1, CD59,
PSPH, CCND1, MYOF, GPRC5A, CDKN2A, GNAS, ADGRE5, PLAT, MET

Gene list: BRD-K34711351_-666_A375_6.0_h_10.0_um
